Organism: Mus musculus
Source: Enrichr library Disease Perturbations from GEO
Set type: genes differentially expressed in disease samples or models against controls
Resource: http://www.ncbi.nlm.nih.gov/geo/

Up-regulated or higher (423):
4833439L19Rik, Abcd3, Acsl6, Actg1, Acyp2, Aldh1a1, Aldoc, Ank, Ankrd13a, Anp32b, Anxa5, Ap3s1, Api5, Aplp1, Aplp2, App, Appl2, Aqp4, Arl3, Armcx2, Arpc5, Arpc5l, Art3, Arxes1, Asah1,
Asns, Atp2a2, Atp5f1a, Atp5f1c, Atp5if1, Atp5mc3, Atp5mf, Atp5mj, Atp5pb, Atp5pf, Atp6v0c, Atp6v0d1, Atp6v0e, Atp6v1c1, Atp6v1d, Baiap3, BC023829, BC094435, Bex3, Btbd10, C1qbp, Ca2, Cacybp, Calcb, Caml,
Capza2, Ccdc47, Cct3, Cct4, Cct6a, Cd200, Cept1, Cggbp1, Chac1, Chgb, Chmp4b, Chmp5, Ckb, Cldn11, Clns1a, Clptm1l, Cmtm6, Cnbp, Cnn3, Col1a2, Cops3, Cox17, Cox4i1, Cox5a, Cox6c,
Cox7a2, Coxfa4, Cpe, Cplx1, Cplx2, Cryab, Csf1r, Cst3, Cstf3, Ctbp1, Scp2, Ctnna1, Ctnnb1, Ctss, Cyc1, Cyp46a1, Cystm1, Dazap2, Dctn3, Ddx1, Ddx17, Ddx5, Degs1, Dennd5a, Dhx15,
Dnaja1, Dnajb9, Dnajc15, Dnajc8, Dner, Dpcd, Dpf2, Dpy30, Dtx1, Dynll1, Eef1a1, Eef1b2, Eef1g, Eif4h, Eno2, Ero1a, Fa2h, Fdx1, Fig4, Fkbp1a, Fnta, Fth1, Gars1, Gde1, Gdi1,
Gfus, Ghitm, Gja1, Gjb6, Cycs, Gm10268, Gm10335, Gm11702, Gm12191, Gm12508, Gm13363, Gm13430, Gm16374, GM19558, Gm19579, Gm3150, Gm3373, Gm4076, Gm5805, Gm6756, Gm6788, Gm8203, Gm8225, Gng11, Gns,
Golga7, Got2, Gpam, Gpi1, Gpm6b, Gprasp1, Gpx1, Grn, H2az1, Hacd2, Hbb-b1, Hdac11, Hexb, Hmgn1, Hnrnpr, Hpf1, Hprt1, Hspa8, Igkv12-46, Igkv6-23, Impa1, Impact, Itm2b, Jkamp, Jph3,
Jtb, Kcnj10, Kcnmb4, Klra3, Lamp1, Lamtor3, Laptm4b, Lce1i, Ldhb, Lgalsl, LOC100048552, LOC100503055, LOC100503721, LOC100504949, LOC630855, Ly6c1, Lyz1, Mapre2, Marchf6, Marcksl1, Matr3, Mcfd2, Mdh2, Mettl9, Mien1,
Morf4l1, Morf4l2, Mpc1, Mpc2, Pfn2, Mpz, Mrps14, Mt1, Mt2, Myadm, Myh7, Myl12a, N4bp1, Naca, Nap1l5, Napg, Nars1, Naxe, Nbea, Nckap1, Ndfip1, Ndrg2, Ndrg4, Ndufa12, Ndufa2,
Ndufa5, Ndufa8, Ndufa9, Ndufc1, Ndufs3, Ndufv2, Nefh, Ngp, Nherf1, Nkiras1, Nop10, Npc2, Nptn, Ntsr2, Oaz1, Papss1, Park7, Pcbp1, Pdcd6, Peg3, Pgk1, Pgrmc1, Phgdh, Pink1, Pisd-ps3,
Plekhb1, Plp1, Polr2b, Polr2g, Ppa1, Ppia, Ppp2ca, Prdx1, Prdx2, Mbp, Prnp, Prph, Prx, Psma3, Psma5, Psmd6, Ptgds, Ptma, Pmp22, Qdpr, R3hdm1, Rab15, Rab5if, Rab7, Rack1,
Ran, Rbbp4, Rbbp7, Rbm3, Rell2, Resp18, Rheb, Rnf187, Rpl10, Rpl10a, Rpl13, Rpl13a, Rpl14, Rpl15, Rpl17-ps9, Rpl19, Rpl23, Rpl23a, Rpl28, Rpl3, Rpl31-ps12, Rpl31-ps17, Rpl34, Rpl35, Rpl35a,
Rpl37a, Rpl5, Rpl6, Rpl7, Rpl7a, Rpl8, Rpl9, Rplp0, Rplp1, Rps11, Rps13, Rps14, Rps20, Rps23, Rps27l, Rps28, Rps3, Rps3a1, Rps5, Rps6-ps2, Rps6-ps4, Rps8, Rragc, Rtn4, Rtraf,
S100a10, S100b, Sacm1l, Sar1b, Saraf, Sash1, Scarb2, Scd2, Scg3, Scg5, Sdcbp, Sdha, Sdhb, Selenof, Selenop, Serpine2, Sf3a2, Sgk1, Spp1, Slc12a5, Slc25a3, Slc25a4, Slc30a9, Slc38a2, Slc6a1,
Slc6a17, Smdt1, Smim48, Snap25, Snrpe, Snrpn, Snx17, Snx3, Sod1, Sparcl1, Sptan1, Sqle, Srp54a, Ssbp1, Ssu72, Stap2, Stard7, Stmn1, Stx7, Sumo1, Sumo2, Supt5, Syp, Syt11, Tac1,
Tcl1b3, Tcp1, Tfg, Tjp1, Tkt, Tmbim6, Tmed2, Tmem128, Tmem259, Tmsb10, Tmsb4x, Tpd52l1, Tpi1, Tprg1l, Tpt1, Trappc2b, Trim32, Tspan3, Tspyl4, Ttc3, Tusc3, Txn1, U2af2, Uba2, Ubc,
Ube2g1, Uqcr11, Uqcrc1, Usb1, Uts2, Vdac2, Vdac3, Vim, Vps28, Vps29, Vsnl1, Vti1b, Wasf2, Wsb1, Wsb2, Xbp1, Xpo7, Ywhah, Ywhaq, Zcchc17, Zdhhc6, Zfr, Zic1

Down-regulated or lower (177):
2310061I04Rik, Abhd16a, Adcy9, Akr1a1, Ammecr1l, Ampd2, Ankrd24, Apod, Arf6, Atp1b1, Atp5f1d, Atp5me, Atp5mk, Atp5pd, Atp6ap2, Atp8a1, Atxn10, Atxn2, Basp1, Bscl2, C78339, Calca, Calm2, Calr, Ccnh,
Cd151, Cd24a, Cd99l2, Cdk16, Cfl1, Chchd10, Chchd6, Chga, Chodl, Clcn3, Clta, Clu, Cntd1, Cox6a1, Csde1, Cyb5r3, Cyfip2, Dvl1, Eef1a2, Ehd3, Eif3a, Eif3g, Eif3i, Elob, Elp2,
Emc10, Endod1, Fbxo2, Fbxw11, Fstl1, G3bp2, Gar1, Gm12481, GM3601, Gm4354, Gpx4, Gria3, Grina, Grpel1, Gsk3a, Hars1, Hax1, Hcfc1r1, Hint1, Hpcal1, Ina, Ints6, Ipo4, Irx3, Jund,
Kcna1, Kif21a, Klf9, Klhdc3, Kxd1, Lgals1, Limk1, Llph, LOC100045848, Lsm14b, Lxn, Malat1, Map1lc3b, Mapk10, Mat2a, Mdh1, Mest, Mink1, Mrpl11, Mrpl41, Mrpl47, Myl12b, Myrf, Ncdn, Ndufa1,
Ndufa13, Ndufa3, Ndufb5, Ndufb7, Ndufb8, Ndufc2, Ndufs6, Ndufs7, Ndufs8, Ndufv3, Nefl, Nefm, Nme2, Nrp2, Nutf2, Ociad1, Pabpn1, Pacsin2, Pcp4, Pet100, Pigq, Pim3, Plxdc1, Pom121, Ppp1r11,
Prpf19, Prpsap1, Psmc4, Psmd11, Psmd12, Ptges3, Pttg1, Rab6a, Rab6b, Rbfox1, Rcan2, Rnf112, Romo1, Rpl24, Rpl36, Rpl38, Rpl39, Rps18-ps6, Rps27rt, Rps29, Rsph3b, Rtca, Rtn1, Scn1a, Selenow,
Aig1, Skp1, Slc25a39, Slc2a1, Snap47, Snrnp40, Sptbn1, Srp19, Stmn3, Stx5a, Stxbp1, Tbca, Thy1, Timm17b, Tma7, Tmem160, Tomm6, Tsc22d1, Tuba1a, Tuba1b, Tuba4a, Tubb2a, Ubb-ps, Ubxn1, Vapa,
Vdac1, Vipas39

Gene set: amyotrophic lateral sclerosis DOID-332 mouse GSE10953 sample 680
Study: GSE10953
